Organism: Homo sapiens
Source: Harmonizome dataset LINCS L1000 CMAP CRISPR Knockout Consensus Signatures
Set type: gene perturbation
Association: gene-gene associations by differential expression of gene A following perturbation of gene B
Measurement: gene expression by L1000 assay

Increased expression (248):
CLU, ANXA3, ADO, CEACAM6, S100A9, S100P, TGM2, SLC38A1, HOPX, MECOM, SLPI, LPCAT1, LMO2, ENPP2, CDS1, GPD1L, ID4, LTF, VWF, SIRT3, SOBP, NFATC3, DEFB1, CHD7, B4GALT5,
AQP3, TSPAN13, FGFR3, TTN, NCOA1, DLK1, CPD, CH25H, SEC14L1, KRT17, LRIG1, KRT18, SERPINI1, ALOX5AP, GPC3, CYP4B1, PLBD1, TACSTD2, TCTA, MAOB, SRGN, CD93, SPRY1, DIO2, CHN1,
MGLL, LDB2, TMCC1, GOLM1, CDA, MAGEA3, EGR2, RNASE1, CCL15, ADGRL2, S100A8, S100A12, AHCYL1, BASP1, STOM, SPRED2, LIMCH1, ACTA1, HLA-DPA1, CADPS2, STAT3, MTCL1, KIF14, SPARCL1, DNAJA3,
MXRA7, RBM47, ACTC1, ADIPOR2, PCSK6, CDH5, PLAGL2, ARHGEF12, PPL, ANP32A, CHSY1, PFKFB3, SELENOP, HOMER1, HLA-DRA, GYG1, ID1, STK39, TCF4, HSPA4L, KAZN, GSTM3, CLCA2, SSBP2, PYROXD1,
RGS5, XK, PBX1, DPAGT1, NES, CEACAM1, TNS1, PAFAH1B1, IGF2BP3, FABP7, BTBD3, NR2F1, SLC2A3, MMP2, MPZL2, CTSG, SLC15A2, BACH2, LYPD1, FXYD3, ADCY3, JRKL, TNFSF10, SPTBN1, LRBA,
GRB14, C1QB, SC5D, ANKS1A, G0S2, SETD5, TNFRSF21, TNNC2, CARM1, NFIB, SECISBP2L, NADK, CCL4, ASAP1, MAP4K4, AUTS2, MYBPC1, CCT5, SCGB1A1, CHKA, TGFBR2, NSDHL, LYZ, DHCR24, ADIRF,
CPE, KIF2A, STAT5B, SLC27A2, RHOF, ANOS1, ACOT7, IFI30, MET, ITPR1, MB, IL1RN, CLIC3, SETBP1, CDC42EP4, SLC22A5, C7, EIF4G1, COL14A1, RAPGEF2, TTC39A, TNNT1, PUS7, GSTA4, PDZD2,
NOTCH2, NR2F2, TMEM131L, TNNI1, MID1, TMEM267, GLUD2, KLHL41, EZR, CFD, PHACTR2, FMR1, RBPJ, PLA2G2A, SDHA, JADE1, CANX, MAPK1, SERPINB3, PALMD, PPARG, MS4A3, TNNC1, BCAT1, C1QA,
KIAA0232, PIP4K2B, UQCR10, CD14, OLFM4, CSF2RB, HILPDA, SORD, CAMK2G, HNRNPH2, CASK, SEMA6A, GSTP1, ABCG1, GNAS, MEIS1, SRD5A1, CLCN3, CKM, MYL1, TCN1, OXTR, CEACAM8, TARBP1, KANK2,
FLT1, UNC13B, ACLY, CETN2, STK24, ATP6AP1, HSPB8, DPT, PDE4B, CX3CL1, AZGP1, LYRM2, DEFA4, KLHL2, CCL17, EMCN, VPS72, ENO3, KRT15, PEBP1, MTMR2, GNA11, MYO5C

Decreased expression (250):
IKBKE, BPHL, HSPB1, NVL, SNAI2, SRC, CCNA2, THBS2, ITM2C, RGS10, ISG15, CEMIP, RCBTB2, EIF5A, LPAR6, COL11A1, MX1, ATF3, MMP11, ESR1, GREM1, METRN, FCGBP, CA12, TMEM158,
IFI6, TMEM14B, FOSB, IFI44, UBE2L6, CTSD, RPS4Y1, HTRA1, REG1A, PLAU, NT5E, BTG3, TNFRSF17, TUBB2A, ASS1, THBS1, HERPUD1, IPO13, ANXA1, DCT, HOXC6, COL10A1, ADM, AOPEP, PHLDA2,
SPON2, RAB32, COL6A2, TRIM22, INHBA, RPS27L, CLTB, PLS3, FST, MXRA5, LEFTY1, CDCA4, JAG1, AEBP1, RXYLT1, PECR, SCN3A, BAX, FOSL1, PPIB, MEN1, MAL, LRRC15, PDZK1IP1, CNPY3,
HOXD1, CXADR, BAMBI, AMIGO2, CHAC1, CGRRF1, SEC61B, CD48, SAT1, EVI2A, UPP1, DPP4, TCF7, FADS1, CRABP1, CNIH4, FXYD5, SCG5, ARMCX1, LCK, DYRK3, TEX10, HDAC9, GPA33, EGR1,
TFPI2, GADD45A, PYCARD, MX2, PCSK2, LTB, CTSK, MICAL2, PRP4K, GDPD5, MZB1, MXRA8, DEPTOR, ISG20, NID2, GNG11, MUC2, ZFAND1, ATP8B1, UQCRB, PTK2B, RAI14, MSN, SFRP4, DEGS1,
RWDD1, TM4SF4, TGFBI, LSM5, AHNAK2, RAPSN, TAGLN3, CD3D, STEAP1B, CHRNA3, RBM34, PAM, ZNF721, LXN, RIOK3, IL1A, CTSZ, RGS3, SCD5, PTGS2, BTF3P11, TWF1, LY86, MYO1E, TCEAL2,
LGALS13, NEDD4, RSL24D1, GDF3, RAMP1, RPS17, FTH1, CD1B, CMAHP, ALG5, ZNF160, GCH1, ANXA10, WTAP, CD300A, CYP27B1, CEL, PRKACB, OVGP1, CD200, CACNB3, HAUS2, PLAAT4, CASP1, TSPOAP1,
CD2, LGALS4, HPGDS, ILKAP, CALD1, MMP9, SLC38A2, STEAP3, ARTN, SPOCK1, CD2AP, AXL, NR1H2, GNPTAB, ETFB, MFAP5, OLFML2A, CXCL3, CD3E, SGCE, SULF1, GSTO1, OGFRL1, TXNDC9, LGALS2,
LPXN, BCL11B, SYNE3, WNT5B, GLRX, CST1, NELL2, LGALS9, ACTR3, EN1, PTP4A2, NOTCH1, HOMER3, ITGA8, BMP4, KLF2, CLCA1, ATP10B, PLSCR3, SLC1A7, PPP1R14D, COL8A2, OAS2, PLOD2, ACAN,
DNAJC22, TRANK1, CD1E, ITPR3, ASPN, INSM1, C6orf62, VAV3, UCHL3, RGS20, TXNIP, FCGR2B, ABHD14A, SLC43A3, RAB3B, MAOA, PYGB, NOL3, CYP24A1, HLA-F-AS1, RAP2A, HFE, BMAL1, VIM, FBXW12

Gene list: FXN
frataxin. This nuclear gene encodes a mitochondrial protein which belongs to FRATAXIN family. The protein functions in regulating mitochondrial iron transport and respiration. The expansion of intronic trinucleotide repeat GAA results in Friedreich ataxia. Alternative splicing results in multiple transcript variants. [provided by RefSeq, Jun 2009] (NCBI Entrez Gene Database, 2395)
Link: https://ncbi.nlm.nih.gov/gene/2395
